# Cd4 Untreated Pm2 Suspension GSE124660 1

Organism: Mus musculus
Source: Enrichr library RNAseq Automatic GEO Signatures Mouse
Set type: genes differentially expressed between conditions of a GEO RNA-seq study

Up-regulated or higher (250):
Eif3c, Aars1, Zhx2, Srgn, Arf4, Cdr2, Wdr43, Copa, Polr1a, Osbpl8, Slc7a5, Plk2, Rhbdd1, Iars1, Lad1, Selenos, Usp36, Uba5, Dr1, Sars1, Sec61a1, Mib2, Cd69, Casz1, Rrp12,
Stt3a, Syvn1, Mdn1, Gfpt1, Atf5, Slc38a2, Cd53, Golga2, Ddit3, Septin11, Pfkp, Gbf1, Zbtb21, Glce, Clic4, Herpud1, Ets2, Yipf5, Ptpn4, Sel1l, Tnfsf14, Nfkb1, Sec23a, Copb2, Man1a,
Zfp36l1, Tab2, Tgoln1, Morf4l2, Alcam, Srpra, Gorasp2, Nfkbib, Ubald2, Slc6a9, Mybbp1a, Nfkbid, Pim1, Eif5, Hdlbp, Dock10, Nr4a3, Tcof1, Pogk, Phf10, Yars1, Niban1, Eif2s2, Slamf7, Arhgef3,
Rrbp1, Hax1, Mia2, Tmem214, Tnfrsf4, Il12rb1, Gars1, Adipor2, Plek, Dusp14, Polr1c, Ppan, Sdad1, Slc7a1, C9orf72, Nub1, Arl14ep, Wdr74, Sec31a, Sec24d, Tbc1d31, Bltp3a, Ccr4, Gramd1b, Tmem248,
Nucleolin, Nfkb2, Ero1a, Dennd5a, Eif4enif1, Cd200, Golga3, Xpot, Zfpm1, Glud1, Psph, Gpt2, Slc3a2, Atxn2l, Ptger2, 2410002F23Rik, Smyd5, Ccl3, Acsl5, Ece1, Mthfd2, Slc2a6, Agfg1, Ddx27, Sft2d2,
Srprb, Tnfaip3, Bcl2l1, Lrrc59, Copb1, Jade2, Prrc1, Sar1a, Bcl2, Atf6, Aldh18a1, Serp1, Ifrd1, Polr3d, Ghitm, Max, Stk40, Icos, Jak2, Larp1, Vegfa, Tmem39a, Trib3, Heg1, Spry1,
Osbp, Cebpg, Nop56, Tnfrsf9, Irf4, Ccnd2, Ipo4, Bcat1, Acbd3, Foxp1, Rnaset2a, Dennd2d, Bhlhe40, Surf4, Fbxo11, Lonp1, Lars1, Slc1a4, Pde4dip, Nomo1, Spty2d1, Hspa4l, Stk4, Slc1a5, Eif3g,
Cd82, Sesn2, Slc39a7, Eprs1, Maged1, Utrn, Pou2f2, Nfe2l1, Nupr1, Nop14, Tbl1x, Ptger4, Cyp1a1, Hspa9, Copg1, Rilpl2, Ehd1, Orai1, Hyou1, Tnfsf11, Btla, Nars1, Heatr1, Esf1, Eif4ebp1,
Pck2, Ccl20, Asns, Cyb5r1, Phgdh, Psat1, Slamf1, Slco4a1, Ppp1r15a, B3gnt2, Foxp4, Sh3rf1, Stx5a, Sytl3, Tapbpl, Stx11, Arfgap1, Gypc, Zfp598, Tars1, Calu, Rel, Fhip1b, Scyl2, Cars1,
Kdelr2, Cd40lg, Etf1, Slc29a1, Derl1, Clint1, Erg28, Il2, Shmt2, Cluh, Golgb1, Hspa5, Tnfsf8, Blzf1, Ctla4, Noc3l, Got1, Gtpbp4, Sat1, Atf4, Ezh2, Eea1, Eif3a, Ndrg1, Actn1

Down-regulated or lower (250):
1600014C10Rik, 9930111J21Rik1, 9930111J21Rik2, Abi3, Ablim1, Acsbg1, Actb, Adam19, Adarb1, Agap1, Agap2, Ahr, AIM1, Akap13, Alpk2, Angptl2, Aplp2, Apol9b, Aqp3, Arhgap25, Arhgap27, Arhgap39, Arhgap4, Arhgap45, Arhgdib,
Arhgef18, Arid5a, Arl4c, Armc9, Arsb, Ass1, Atosa, Atosb, Atp2a3, Atp6v0a1, B4galnt4, B4galt1, Bcl11b, Bcl3, Bmerb1, Btg1, Ccr8, Cd101, Cd2, Cd3g, Cd52, Cerk, Cndp2, Cnn2, Cotl1,
Crispld2, Crmp1, Crtc3, Csf1, Ctla2b, Ctsa, Ctsc, Ctsw, Cxcr5, Cxcr6, Cyb5a, Cyp11a1, Cyp51, Cyth4, Dhcr24, Dnah8, Dst, Dtx3l, Eeig1, Egr1, Egr3, Elovl6, Emb, Endod1, Epb41l2,
Espn, Ets1, F2r, Fam78a, Fdps, Fgf2, Frmd4b, Frmd6, Fth1, Galnt6, Gatm, Gbp2, Gcnt2, Gdpd5, Gja5, Gli3, Gnai2, Gng2, Golm1, Gvin1, Gvin2, Gvin4, Gzmb, Herc3, Cpd,
Ifi47, Igfbp4, Ighm, Il17ra, Il6st, Iqgap2, Irf2bpl, Irf8, Irgm1, Itgb2, Itgb7, Itm2b, Itpkb, Itpr3, Jak3, Jmjd1c, Jun, Elk3, Klf10, Klhl6, Laptm5, Lat, Lax1, Ldlr, Ldlrad4,
Lgals3bp, Lgmn, Lgr4, Lhx6, Lif, Lsp1, Ly6a, Ly6e, Macf1, Maf, Malt1, Mctp2, Mgat5, Mgll, Mical2, Mknk2, Mov10, mt-Atp6, Psap, Mxd1, Myh9, Myl12b, Myo3b, N4bp1, Neb,
Neurl3, Nfatc2, Nherf1, Niban2, Nlrc3, Cnp, Tec, Nt5e, Nup210, Parp14, Parp9, Pcbp3, Pdlim5, Picalm, Pik3cg, Pik3r1, Plcg1, Plekhg2, Plekho1, Plod2, Pmepa1, Pou6f1, Ppp1r16b, Ppp2r1b, Ppp3cc,
Prex1, Prnp, Prss12, Ptgfrn, Ptpn1, Ptprj, Ramp1, Rasa3, Rasal3, Rassf2, Rgs10, Rin2, Rnf149, Rnf208, Rorc, Sbk1, Sbno2, Sdc1, Sdc3, Sell, Selplg, Septin9, Serpinb1a, Sesn3, Sgk1,
Spp1, Sh3bgrl2, Sh3bp1, Ski, Slc16a10, Slc39a10, Slc43a2, Smad3, Smad7, Socs2, Socs3, Sorl1, Sox4, Sp100, Spata13, Spsb1, Ssh2, Stab1, Stat1, Stat3, Sting1, Stom, Susd3, Syt11, Tapbp,
Tbc1d14, Tcf7, Tent5c, Tgfbi, Tgfbr1, Tgfbr2, Tgtp1, Tgtp2, Thbs1, Timp1, Timp2, Tmc8, Tmsb4x, Tnfrsf13b, Tnfrsf1b, Tnfrsf8, Tnip2, Tnk2, Lcp1, Tubb4b, Tubb6, Uba1, Unc13a, Ust, Znrf1

Study: GSE124660
